Gene set: ADAMTS16
Species: Homo sapiens
Database: Harmonizome dataset CM4AI KOLF21J CRISPRi Gene Perturbation Atlas
Description: ADAM metallopeptidase with thrombospondin type 1 motif, 16. This gene encodes a member of the ADAMTS (a disintegrin and metalloproteinase with thrombospondin motifs) protein family. ADAMTS family members share several distinct protein modules, including a propeptide region, a metalloproteinase domain, a disintegrin-like domain, and a thrombospondin type 1 (TS) motif. Individual members of this family differ in the number of C-terminal TS motifs, and some have unique C-terminal domains. The protein encoded by this gene has high sequence similarity to the protein encoded by ADAMTS18, another family member. [provided by RefSeq, Jul 2008] (NCBI Entrez Gene Database, 170690)
Set type: gene perturbation
Association: gene-gene perturbation associations by differential expression of gene A following perturbation of gene B
Measurement: gene expression by RNA-seq

Increased expression (300):
ACTL8 AKR7L GPR55 SLC26A9 RXFP1 SERPINA11 CELF3 CX3CL1 FGL2 GLUD2 DCAF4L1 PCDHB6 HORMAD2 USP26 USP21 UCN PCDHGA10 KLF17 SYCP1 LTC4S LOX GJA5 TMPRSS11A FOLR1 ENPP6
STKLD1 RASL10A SLC6A7 DPEP2 AZGP1 MRPL53 GNAT1 TDRD1 FSCN2 LRRC10B GLRA3 CRIP2 SHD GRIN2C AVP LGALS4 DENND6B CLCN6 PTGER2 GUCY2D SFTPB DUSP15 VSTM2A NME5 HBA1
SLC22A13 SLC16A8 OPRL1 MFAP4 UQCRHL KCNRG TRIM74 POSTN HMX2 IL12RB1 SPMIP9 NIBAN3 ANGPTL8 ERVW-1 OTOA GPX5 FKBP6 ALX1 MYH6 ADGRG7 LDB3 CXCL13 STMN4 TTLL13 GUCY1A1
GUCY1B1 TEKTL1 OR2I1 HSFX3 STRIT1 ZNF606-AS1 PNMA8C LOC122526780 CD8B2 H4C15 TMEM273 CIROP CCN6 SRGN TMPRSS3 TFF2 GOLGA6L2 AXDND1 CD48 DSG1 AMBP NXPE2 SNX20 IRF8 C4orf17
VIT CCDC13 PTPRC IAPP OR2L2 TMEM179 PROC TSPAN8 CLEC6A ASIC3 LGSN GDF5 VCX3A ADPRH ALG10B CACNG2 OVOL1 FOXI2 PCDHA5 KCNH3 PRH2 C18orf63 LCNL1 CST1 KCNS1
BTNL9 CPSF4L LCN1 GOLGA6A NPFFR1 BMX HP PLEKHS1 CLCA1 NPAS4 POTEJ ROM1 AMER2 PSORS1C1 MBOAT4 MAEL CYBB CNBD2 CLEC4D MAB21L3 GABRR2 RBBP8NL LY6G6D C1orf105 KCNA1
ARHGAP40 CASQ1 CXorf58 PLA2G5 SYT8 LY6G6C INCA1 DLX3 SIGLEC15 CAGE1 C2CD4D PCDHGA3 VWA3A LYL1 SSC5D EGR3 ASTL FGR ITGB3 PHOX2A CLCNKB MAP3K7CL SPDEF C5orf46 NFE2
NLRP3 NLRP1 GALNT9 OR51I2 PFKFB1 LANCL3 CHRDL2 FGF8 WAS IL17B OXER1 TNMD AIPL1 TGM1 STAP1 PTPN7 RAMP1 NPB SPINT4 TMPRSS13 TOMM7 BRCC3 RBM46 HYAL3 ZNF470
DXO ARC ID4 LMBR1L MCEE KRTCAP2 CFAP69 TXNDC12 NUF2 NAPB TUBB4B AKAP8 RCOR2 FRRS1L MEX3A KMO GMFG WNK4 NT5C3B PRDX2 RPL10A HYI AKAP17A CCDC82 MCCC1
XPNPEP3 THBS3 A1BG SLC67A1 LCP1 TFPI SOWAHD ABCC3 STAC3 AZU1 SLC49A3 TMEM107 PPM1N RPS8 RPL8 SUSD2 SERF2 CDCA4 APOE FOXA3 TUBB6 CYP2S1 H3-3A MIB2 DEK
NOC3L METAP2 NUDT5 GPR143 TECPR1 HMOX1 NACA FGFRL1 RFXAP CATSPER4 NAT14 PSME2 SLC3A2 RAB20 GABARAP MARF1 AP4E1 DCAF4 HNRNPDL TMEM147 TPCN1 TMA7 FBXL13 PIP5KL1 AP2S1
RABGEF1 METTL15 SAMSN1 UGP2 SNX12 COX7A2 FUCA1 VWC2 CD72 COA6 CFAP20DC LZIC FAM199X ALDH1L2 THAP10 MIF HSPB1 SELENOM EXOSC1 ZSWIM1 UBQLN2 STXBP4 ZNF664-RFLNA IL17RD LDOC1

Decreased expression (120):
FCHSD1, MGARP, ABHD16A, SCN2A, RAB9B, HSBP1L1, TMEM272, FUT1, CHST3, NFKB1, IL7, ZNF697, SFN, RGPD3, PCDHGB1, REM2, CELA2B, SCN3B, LPO, CBFA2T3, WFDC13, ABCG4, EPHX4, NFIX, UNC93A,
AHNAK2, POM121L2, CYP2C8, GLIPR1L2, MSX1, POLR2J2, TM4SF1, SOX10, APLN, FNDC1, ABI3, SLC38A8, INSL3, DLEC1, ETNPPL, GDPD4, IL18, AMIGO1, TMEM61, RAD9B, TMBIM1, OR56A1, TNC, C8orf82, POPDC3,
ADHFE1, SNX30, MTA1, TMEM59, MED24, RBM15B, LRRC34, ADAMTS16, TGFBR3L, HDAC11, TRAPPC14, PRKCSH, BTBD9, AMACR, SLC4A2, ACCS, ETHE1, SPESP1, SPDYE21, DENND2B, ADGRE5, SETD5, TMEM45A, SYNCRIP, VPS39,
IRGQ, CDC27, PSME4, KXD1, BEX2, USF1, CTTNBP2NL, EPB41L5, PPCDC, PTPN13, LRRC37A2, CUL9, ARID1B, SNAP25, CCNY, KCP, DKKL1, CPNE1, ADAMTS6, QRFPR, HAUS6, MCM8, ZNF627, BNIP3L, PARD6A,
MSRB2, UQCC3, ZNF320, DESI2, PDK3, ANAPC10, BRME1, SPIB, CCNB1IP1, OPRD1, BRD9, MRPS22, NBPF15, CUL7, PAQR8, WSB2, CECR2, CYBC1, ORAI3, ZBTB20
